# CPC009 HCC515 6H-BRD-K55844427-10.0

Organism: Homo sapiens
Source: Enrichr library LINCS L1000 Chem Pert
Set type: genes differentially expressed after treatment with a drug or compound
Resource: https://clue.io/

Up-regulated or higher (44):
- AAK1 (AP2 associated kinase 1)
- ABI2 (abl interactor 2)
- AGO2 (argonaute RISC catalytic component 2)
- ALG12 (ALG12 alpha-1,6-mannosyltransferase)
- APEH (acylaminoacyl-peptide hydrolase)
- ASPH (aspartate beta-hydroxylase)
- BCAN (brevican)
- BCL6 (BCL6 transcription repressor)
- BHMT2 (betaine--homocysteine S-methyltransferase 2)
- BMP15 (bone morphogenetic protein 15)
- C5 (complement C5)
- CA14 (carbonic anhydrase 14)
- CASP1 (caspase 1)
- CELA2B (chymotrypsin like elastase 2B)
- CHKA (choline kinase alpha)
- COLGALT2 (collagen beta(1-O)galactosyltransferase 2)
- COPS8 (COP9 signalosome subunit 8)
- COPZ2 (coat protein complex I subunit zeta 2)
- CTNND1 (catenin delta 1)
- CTSE (cathepsin E)
- DDX19A (DEAD-box helicase 19A)
- DLX5 (distal-less homeobox 5)
- DNAJC4 (DnaJ heat shock protein family (Hsp40) member C4)
- DNTTIP2 (deoxynucleotidyltransferase terminal interacting protein 2)
- DPF2 (double PHD fingers 2)
- DYNLT1 (dynein light chain Tctex-type 1)
- EIF4B (eukaryotic translation initiation factor 4B)
- EPB41L1 (erythrocyte membrane protein band 4.1 like 1)
- FBLN2 (fibulin 2)
- GTF2H2B (general transcription factor IIH subunit 2B (pseudogene))
- HTR3A (5-hydroxytryptamine receptor 3A)
- IDH2 (isocitrate dehydrogenase (NADP(+)) 2)
- ITGA2B (integrin subunit alpha 2b)
- KLHL21 (kelch like family member 21)
- LMF2 (lipase maturation factor 2)
- LST1 (leukocyte specific transcript 1)
- NR0B1 (nuclear receptor subfamily 0 group B member 1)
- NR0B2 (nuclear receptor subfamily 0 group B member 2)
- PGM1 (phosphoglucomutase 1)
- PLEKHH3 (pleckstrin homology, MyTH4 and FERM domain containing H3)
- RETREG2 (reticulophagy regulator family member 2)
- RPL28 (ribosomal protein L28)
- STUB1 (STIP1 homology and U-box containing protein 1)
- TLR4 (toll like receptor 4)

Down-regulated or lower (62):
ADAM17, AKAP13, AMDHD2, ANK2, ARHGAP32, ASMT, ATP2B3, BBS10, BLCAP, BMP3, CAND2, CD24, CDC14B, CEP97, CLEC7A, COPZ1, DNMT1, DPY19L2P2, EIF5A, FAM53B, GFAP, H2BC8, HSPA13, IFT122, IGFBP1,
IL1R1, IMPG1, IREB2, KNG1, KNOP1, KRT16, LAX1, LINC01565, MAP4K5, MFSD1, NAV2, NEDD4L, NEU2, NPAS1, NPAS2, NRCAM, NRF1, NRP1, NRSN2, NRTN, OGFRL1, OGT, PNOC, PPFIBP2, PPIA,
PRR14, RAB14, RAB3GAP2, SFRP1, SH3BP5, TAF6, TCF12, TMEM94, TMPRSS11D, TP53BP1, ZNF821, ZSCAN18
